Organism: Homo sapiens
Source: Enrichr library LINCS L1000 Chem Pert
Set type: genes differentially expressed after treatment with a drug or compound
Resource: https://clue.io/

Up-regulated or higher (57):
- NREP (neuronal regeneration related protein)
- CCL17 (C-C motif chemokine ligand 17)
- RBKS (ribokinase)
- FSD1 (fibronectin type III and SPRY domain containing 1)
- TAF6 (TATA-box binding protein associated factor 6)
- DICER1 (dicer 1, ribonuclease III)
- HSPH1 (heat shock protein family H (Hsp110) member 1)
- DDX31 (DEAD-box helicase 31)
- SFRP1 (secreted frizzled related protein 1)
- CAPG (capping actin protein, gelsolin like)
- ZNF407 (zinc finger protein 407)
- YME1L1 (YME1 like 1 ATPase)
- GCLC (glutamate-cysteine ligase catalytic subunit)
- WASHC4 (WASH complex subunit 4)
- CXCR5 (C-X-C motif chemokine receptor 5)
- NOTCH1 (notch receptor 1)
- CDH3 (cadherin 3)
- IGHMBP2 (immunoglobulin mu DNA binding protein 2)
- LAMP2 (lysosome associated membrane protein 2)
- CHAC1 (ChaC glutathione specific gamma-glutamylcyclotransferase 1)
- TAFAZZIN (tafazzin, phospholipid-lysophospholipid transacylase)
- IL22RA1 (interleukin 22 receptor subunit alpha 1)
- MARS1 (methionyl-tRNA synthetase 1)
- ENDOU (endonuclease, poly(U) specific)
- AAK1 (AP2 associated kinase 1)
- DNMT1 (DNA methyltransferase 1)
- BET1 (Bet1 golgi vesicular membrane trafficking protein)
- PRAF2 (PRA1 domain family member 2)
- WASHC3 (WASH complex subunit 3)
- CAPRIN1 (cell cycle associated protein 1)
- IGHM (immunoglobulin heavy constant mu)
- GTF3C2 (general transcription factor IIIC subunit 2)
- CXCR4 (C-X-C motif chemokine receptor 4)
- AASS (aminoadipate-semialdehyde synthase)
- NPAS2 (neuronal PAS domain protein 2)
- ABR (ABR activator of RhoGEF and GTPase)
- CTSL (cathepsin L)
- MTHFD2 (methylenetetrahydrofolate dehydrogenase (NADP+ dependent) 2, methenyltetrahydrofolate cyclohydrolase)
- KLHL9 (kelch like family member 9)
- ATP1B1 (ATPase Na+/K+ transporting subunit beta 1)
- ABL1 (ABL proto-oncogene 1, non-receptor tyrosine kinase)
- MPP3 (MAGUK p55 scaffold protein 3)
- TBC1D1 (TBC1 domain family member 1)
- PRPF18 (pre-mRNA processing factor 18)
- ITGB4 (integrin subunit beta 4)
- EXOSC4 (exosome component 4)
- TXNRD1 (thioredoxin reductase 1)
- HSPG2 (heparan sulfate proteoglycan 2)
- PSORS1C2 (psoriasis susceptibility 1 candidate 2)
- HUS1 (HUS1 checkpoint clamp component)
- NFKBIB (NFKB inhibitor beta)
- HUNK (hormonally up-regulated Neu-associated kinase)
- XK (X-linked Kx blood group antigen, Kell and VPS13A binding protein)
- CTSE (cathepsin E)
- PTPN21 (protein tyrosine phosphatase non-receptor type 21)
- TAPBPL (TAP binding protein like)
- KRIT1 (KRIT1 ankyrin repeat containing)

Down-regulated or lower (26):
- ABHD5 (abhydrolase domain containing 5, lysophosphatidic acid acyltransferase)
- AK5 (adenylate kinase 5)
- ARHGAP15 (Rho GTPase activating protein 15)
- ARHGAP35 (Rho GTPase activating protein 35)
- BCLAF1 (BCL2 associated transcription factor 1)
- BEND5 (BEN domain containing 5)
- C6orf62 (chromosome 6 open reading frame 62)
- CALCRL (calcitonin receptor like receptor)
- CAMK1G (calcium/calmodulin dependent protein kinase IG)
- CD74 (CD74 molecule)
- CEP85 (centrosomal protein 85)
- CIB2 (calcium and integrin binding family member 2)
- CLDN7 (claudin 7)
- COL8A1 (collagen type VIII alpha 1 chain)
- CYB5R2 (cytochrome b5 reductase 2)
- DEXI (Dexi homolog)
- DHRS2 (dehydrogenase/reductase 2)
- DSCR4 (Down syndrome critical region 4)
- FXR1 (FMR1 autosomal homolog 1)
- GPX1 (glutathione peroxidase 1)
- IGL (immunoglobulin lambda locus)
- NTRK2 (neurotrophic receptor tyrosine kinase 2)
- PLXND1 (plexin D1)
- PUM2 (pumilio RNA binding family member 2)
- PVRIG (PVR related immunoglobulin domain containing)
- ZNF91 (zinc finger protein 91)

Gene list: CPC009 PC3 6H-thiothixene-10.0
